Gene list: CPC005 A549 6H-ns3694-10.0
Species: Homo sapiens
Database: Enrichr library LINCS L1000 Chem Pert
Set type: genes differentially expressed after treatment with a drug or compound
Resource: https://clue.io/

Up-regulated or higher (28):
NFIB, ATG3, ZPBP, ZZEF1, PAFAH1B3, DHRS2, ZSCAN16, AP2S1, ZNHIT1, CAPNS1, BMP7, CASP6, RASA1, OXA1L, COL10A1, ZNF839, ZYX, ZSCAN12, XPNPEP1, CNTNAP1, DHX29, ZRSR2, HNRNPH2, RENBP, ZBTB35,
CACNB1, AHR, APBA1

Down-regulated or lower (60):
- AFF1 (ALF transcription elongation factor 1)
- AK2 (adenylate kinase 2)
- ALDOA (aldolase, fructose-bisphosphate A)
- AP2B1 (adaptor related protein complex 2 subunit beta 1)
- APOA1 (apolipoprotein A1)
- ARHGEF18 (Rho/Rac guanine nucleotide exchange factor 18)
- BAHCC1 (BAH domain and coiled-coil containing 1)
- BEX4 (brain expressed X-linked 4)
- CACNA1D (calcium voltage-gated channel subunit alpha1 D)
- CASKIN2 (CASK interacting protein 2)
- CCDC91 (coiled-coil domain containing 91)
- CD24 (CD24 molecule)
- CD8B (CD8 subunit beta)
- CDC16 (cell division cycle 16)
- CEBPZ (CCAAT enhancer binding protein zeta)
- CEP135 (centrosomal protein 135)
- CLN5 (CLN5 lysosomal BMP synthase)
- COPS7B (COP9 signalosome subunit 7B)
- COPS8 (COP9 signalosome subunit 8)
- CXCR4 (C-X-C motif chemokine receptor 4)
- DCSTAMP (dendrocyte expressed seven transmembrane protein)
- DDX31 (DEAD-box helicase 31)
- DECR2 (2,4-dienoyl-CoA reductase 2)
- DICER1 (dicer 1, ribonuclease III)
- DMAC2 (distal membrane arm assembly component 2)
- ELAC2 (elaC ribonuclease Z 2)
- FASTKD1 (FASTK mitochondrial RNA regulator 1)
- FERMT2 (FERM domain containing kindlin 2)
- HBB (hemoglobin subunit beta)
- HSPH1 (heat shock protein family H (Hsp110) member 1)
- HUNK (hormonally up-regulated Neu-associated kinase)
- IFI44L (interferon induced protein 44 like)
- IGFBP1 (insulin like growth factor binding protein 1)
- IGHM (immunoglobulin heavy constant mu)
- IKBKE (inhibitor of nuclear factor kappa B kinase subunit epsilon)
- ITGB1BP1 (integrin subunit beta 1 binding protein 1)
- KAZN (kazrin, periplakin interacting protein)
- KCND3 (potassium voltage-gated channel subfamily D member 3)
- KDM4B (lysine demethylase 4B)
- KLHL22 (kelch like family member 22)
- L1CAM (L1 cell adhesion molecule)
- LAMB4 (laminin subunit beta 4)
- MAP7D3 (MAP7 domain containing 3)
- NEU2 (neuraminidase 2)
- NPM1 (nucleophosmin 1)
- NPM3 (nucleophosmin/nucleoplasmin 3)
- NR2E3 (nuclear receptor subfamily 2 group E member 3)
- NRP2 (neuropilin 2)
- NUDT2 (nudix hydrolase 2)
- PATJ (PATJ crumbs cell polarity complex component)
- PHKA1 (phosphorylase kinase regulatory subunit alpha 1)
- PKLR (pyruvate kinase L/R)
- PLEKHH3 (pleckstrin homology, MyTH4 and FERM domain containing H3)
- PROM1 (prominin 1)
- PVR (PVR cell adhesion molecule)
- RFX1 (regulatory factor X1)
- RTN3 (reticulon 3)
- TBC1D1 (TBC1 domain family member 1)
- WASHC3 (WASH complex subunit 3)
- XK (X-linked Kx blood group antigen, Kell and VPS13A binding protein)
